Organism: Homo sapiens
Source: Harmonizome dataset LINCS L1000 CMAP CRISPR Knockout Consensus Signatures
Set type: gene perturbation
Association: gene-gene associations by differential expression of gene A following perturbation of gene B
Measurement: gene expression by L1000 assay

Increased expression (249):
NES, ALOX5AP, FCGBP, MAP7, CHGB, PBX3, RBM34, PODXL, AUTS2, NTRK2, TCTA, ABLIM1, PDZK1IP1, DLK1, CRABP1, PTHLH, RHOBTB3, ASS1, MSN, EPB41L3, XPO7, LAMP3, BHLHE41, NDNF, TMEM176B,
TUBB2B, IFIT3, RET, COG7, TENT5A, C1QA, PRUNE2, PDGFD, CXCL14, MYOF, SLC2A5, LIMCH1, CX3CR1, EGR2, KLF6, GRIA2, GNA11, DAB2, ANK2, PCSK1, CRYAB, CTSZ, RGS5, ANOS1, YWHAH,
HSPA5, GAL, NEBL, SNX7, ADGRL2, TFF1, LPCAT1, IFIT1, CH25H, CRABP2, C1QB, TPBG, AIM2, CX3CL1, MTUS1, BMP2, FNBP1, EGR1, IL13RA2, GOLM1, SETBP1, ABCB1, TNNC1, FABP7, MEN1,
TLE4, TUBB3, ACTB, TOX, KBTBD11, FBP1, AOC1, IFI16, IFI27, PADI2, GSDME, MMP12, AQP1, IMPDH2, INSM1, GBP2, SIRT3, PGBD5, APLP2, A2M, PTN, TNFSF10, CHEK1, PTGER4, DPYSL3,
TMCC1, TAOK3, GALNT6, ECPAS, ETS1, CADM1, P2RX4, NKX2-1, CAVIN1, INSR, LGALS3BP, AHCYL1, PRL, SOBP, MGP, KLK10, NFASC, MYBPC1, ARHGEF3, HSP90AB1, COPA, GABRP, NRCAM, NDRG1, EDN3,
SFRP1, DST, IL32, HSPA8, SULT1C2, CTSC, TUBB4B, CBX1, PABPC4, PDE4B, HIP1, FNDC3B, IFI44L, ENTREP1, SNHG14, SNCAIP, ENPP2, SEL1L3, MSX1, NLGN4X, RPS6KA2, HLA-DQA1, PAEP, CCT5, TRIM36,
HOXA5, SLC1A3, PLCE1, GAB2, MGLL, IRAK1, HSP90AA1, PTPRN2, PBX1, IGFBP6, ABCG2, LAPTM5, CDC20, NEFM, GRK5, VLDLR, TACC1, DIXDC1, GNA13, TFF3, PLAT, GNAQ, ALDH1A2, TNPO3, SLC26A3,
LYN, KCNJ16, CD93, VSIG4, MACF1, NEFH, LIMA1, CLDN8, VWF, STMN2, PAM, KLF7, ITPKB, PNMA2, EEF1A2, CCN2, FBLN5, SNAP25, FMO1, TRPM3, MMP10, CCDC86, WARS1, VPS72, OGN,
ZC3HAV1, AHNAK2, SLC27A6, SLC39A8, SLN, EXOC5, MED1, GPM6B, KPNA2, HSPB8, RASSF2, CGA, CDH3, MEG3, RASIP1, FTO, RRAGD, BBOX1, PSMD11, MAGI2, NDRG4, ACTA1, ZNF426, KRT14, ASCL1,
MATN2, TRAF3IP2, TIMM22, LAIR1, RBPMS, REEP1, DENND1B, GARS1, DKK2, TRIM29, CPM, FERMT1, TMEM176A, ZKSCAN1, IER2, RIMS3, CYB5R2, SMCO4, MMP3, RGCC, RSL1D1, RUSC1, CA4, MID1

Decreased expression (250):
DNAJA3, STEAP1, F5, CRIP2, TM7SF2, SLC38A2, FGG, AKR1C2, RPA3, FGB, MMD, SCAND1, RAB5IF, CSTA, PHTF2, CNIH1, UGT2B15, SPTSSA, IGFBP1, FGFR3, TSPAN13, NPY1R, NPM3, ARG1, THBS1,
CLDN1, AKR1C1, ALDH2, PRKAR2B, SAR1B, CYP4F3, HP, ZBTB18, NQO1, NAMPT, TSPYL5, TMEM134, LEF1, DCXR, RAMP1, VCAM1, WTAP, PPP1R3C, SEC23A, TMT1A, SLC19A2, TM4SF4, CST3, TOB1, ADIRF,
FGL1, NHS, DCK, PCP4, UGT2B28, RPS4Y1, G0S2, ADH1B, ARHGAP29, GGH, S100P, ITIH3, AHR, SLC27A5, SNAP23, KRT10, P4HA1, ABCC4, TBC1D9, METRN, AHSG, TMEM14B, NRGN, PLEKHF2, CTBS,
GPX2, LEPR, APOC1, HBD, IL1R1, AADAC, CXCL12, GOLT1B, CYP1B1, TMEM106B, KLRB1, ATF1, CRISP3, EIF5A, CCL20, DYNLT1, AMBP, GREM1, TSNAX, DEFA4, STK10, ALDH3A1, RIPK4, NXT1, ELK3,
PTGER3, CSK, ASGR2, LCN2, CYP2E1, IL6ST, CGRRF1, CP, RWDD1, CRIP1, TMEM50B, PEX11A, MSMB, LSR, UGCG, METTL5, NMU, SDS, RPL39L, FCN1, FAM162A, QPCT, COMT, RPS27L, ASPN,
ETNK1, TXNDC9, ALG5, MLF1, TSPAN6, PIEZO1, GSTO1, MOK, EAPP, RDH11, FGA, AQP9, FADS1, COXFA4, TMEM126B, LTBP2, ATP13A3, GET1, CD46, CD52, BID, MPC2, PSMA6, ATP2B1, S100A4,
PRKCB, GTF3A, ACP3, TP53TG1, MOB4, FN1, BAMBI, SNRPG, LYZ, TFPI, ITGAE, THAP12, UGDH, UBE2E1, CCL19, CHP1, THBS2, CTSH, TGFBI, ATG4B, RLIG1, TESC, CPB2, ADH1A, FZD6,
CNPY3, PLCB1, CR2, CPS1, PLAAT1, MAD2L1, ITIH1, LGALS3, CMC2, ANXA4, MBL2, FCER1A, CAPN1, EMP3, SLC38A4, BCHE, ICAM2, PON1, NOTCH2NLA, TMEM165, DSE, F12, SERF2, PSCA, EPS8,
COCH, CRP, VCAN, CCL5, GINS1, LPAR6, DGKA, SLC25A14, ORM1, LOXL1, PNN, OSBPL8, ACSL3, SERPINA7, SOCS2, SEC24A, EPHB6, MYBL1, RORA, SRP54, CROCCP2, RCN2, PIK3R1, CLGN, ANKRD46,
SAA4, SERPINA3, PTK2B, PTGES, TFPI2, MIOS, PPP2R3C, TPSAB1, SNHG32, SKIC2, HSD11B1, PERP, CHPT1, PF4, NDUFB5, HAUS3, DIMT1, F2RL1, GNPTAB, ATG2A, CYB5A, SERPINF1, DGKZ, ITGB3BP, SEPHS2

Gene list: APAF1
apoptotic peptidase activating factor 1. This gene encodes a cytoplasmic protein that initiates apoptosis. This protein contains several copies of the WD-40 domain, a caspase recruitment domain (CARD), and an ATPase domain (NB-ARC). Upon binding cytochrome c and dATP, this protein forms an oligomeric apoptosome. The apoptosome binds and cleaves caspase 9 preproprotein, releasing its mature, activated form. Activated caspase 9 stimulates the subsequent caspase cascade that commits the cell to apoptosis. Alternative splicing results in several transcript variants encoding different isoforms. [provided by RefSeq, Jul 2008] (NCBI Entrez Gene Database, 317)
Link: https://ncbi.nlm.nih.gov/gene/317
